Organism: Homo sapiens
Source: Enrichr library RNAseq Automatic GEO Signatures Human
Set type: genes differentially expressed between conditions of a GEO RNA-seq study

Up-regulated or higher (250):
AC012314.1, AC012314.2, AC012314.3, AC012314.4, AC012314.5, AC012314.6, ADISSP, ADM2, ADRM1, ALDH4A1, ALKBH3, AMDHD2, APRT, ARHGAP45, ARMC5, ARVCF, ASNS, ASS1, ATP5MF-PTCD1, AURKAIP1, BCKDHA, BOC, BOP1, BSG, BTBD2,
CACNA1H, CD81, CDC34, CDH6, CHAC1, CHLSN, CHMP1A, CHTF18, CKB, CLCN7, CNN2, COL18A1, COPE, CORO1B, CPSF1, CPXM1, CTSD, CTSF, CUEDC2, CYC1, DCXR, DDAH2, DGCR6L, DPP7, DPYSL4,
DUS1L, DUS3L, DUSP4, DVL1, EDF1, EEF1A2, EGFL7, EIF4EBP1, ELOB, EXOSC5, FEZ1, FHOD3, FKBP8, FLOT2, FXYD6, GAA, GADD45GIP1, GAS6, GCAT, GET3, GPS1, GPT2, GPX1, GPX4, GREB1L,
GRINA, GRK6, GSTP1, GSTT2B, H1-10, H1-4, H1-5, H2AC12, H2AC13, H2AC14, H2AC16, H2AC17, H2AC18, H2AC20, H2AC6, H2AC8, H2BC10, H2BC12, H2BC12L, H2BC13, H2BC6, H3C1, H3C10, H3C13, H3C14,
H3C15, H3C2, H3C6, H3C7, H4C1, H4C11, H4C14, H4C16, H4C2, H4C4, H4C9, HES6, HLA-A, HSPA1A, HSPA1B, HSPB1, HYAL2, IFT140, IGFBP5, INHBE, INTS11, ISYNA1, KCNQ2, LINC02693, LLGL1,
LOC102724560, LONP1, LRFN4, LRP3, LZTR1, MACROH2A2, MAF, MAP2, MAPK12, MCM5, MCRIP1, MDK, MEIS3, MFGE8, MIF, MLST8, MRPL28, MRPS2, MUS81, MYL9, NDUFA11, NDUFA13, NDUFB7, NDUFS8, NIBAN2,
NRSN1, NTHL1, OAZ1, ODC1, OPLAH, PACS2, PAFAH1B3, PAX7, PAXX, PCBP4, PCDHA6, PCED1A, PCK2, PDLIM7, PEDS1-UBE2V1, PFKL, PGGHG, PHGDH, PHPT1, PIGQ, PKD1, PKN1, PLCG2, PLLP, PLTP,
POLD1, POLR2E, POLRMT, PPP1R16A, PRDX2, PRDX5, PRKAA2, PRMT1, PRTG, PSAT1, PTOV1, PTPN5, PTPRT, PYCR1, RAD23A, RALGDS, RARRES2, RASL10B, RHOB, RIMS3, RNH1, RP1-34B20.21, RP11-1415C14.3, RP11-561N12.1, RP11-561N12.8,
RPL18, RPL18A, RPL35, RPL36, RPLP1, RPLP2, RPS15, RPS19, RPS28, RPS28P7, RPS5, RUSF1, RUVBL2, SACK1H, SBF1, SCRIB, SESN2, SF3B5, SGTA, SHMT2, SLC1A5, SLC25A6, SLC2A4RG, SLC43A1, SLC6A9,
SLC7A5, SOX1, SPATA20, SSNA1, ST6GALNAC5, STC2, STRN4, TAGLN, TBX15, THAP4, TIMM44, TLE5, TMED1, TMEM259, TRAF7, TRAPPC6A, TRIP6, TRMT1, TTLL12, UNC5C, VPS28, WARS1, ZNF358, ZNF619, ZNF736

Down-regulated or lower (250):
A2ML1, ABCG2, ABHD12B, AC009299.4, AC096949.1, AC104304.4, ACOT11, ADAM19, ADAM32, ADAMTS16, ADGRG2, AHNAK, AJAP1, AL358113.1, ANKRD18CP, ANKRD20A19P, ANKRD20A8P, ANXA2, APOL6, ARHGAP26, ARSL, ATP8B1, ATXN3, BAMBI, BICD1,
BMP4, BNIP3P17, BNIP3P28, BNIP3P30, BNIP3P31, C3orf52, C4BPB, CAV1, CBR3, CCDC141, CCDC144A, CCDC169, CCDC186, CCNYL1, CD2AP, CDH1, CDK6, CDX4, CGNL1, CHST9, CLEC4E, COL21A1, CR1L, CREB3L2, CRYBG3,
CSPP1, CTD-2311M21.2, CTSK, CYP2B6, CYP46A1, DNAH11, DPPA2, DPPA3, EBF2, EDNRB, EEA1, EEIG2, ENPP2, ERVFRD-1, ETS1, EXPH5, F2RL1, FABP5P7, FAM111B, FAT4, FBXO15, FGF4, FKBP11, FMN1, FREM1,
FZD5, GABRQ, GDA, GDF3, GNRHR2, GPC1, GPC4, GPR37, GSTM1, GSTM2, GUCY1B1, HAS2, HAS3, HEG1, HHLA1, HNMT, HPGD, HS3ST3B1, HTR3A, IL1RAP, INPP4B, IPMK, IQGAP1, IQGAP2, ITGB1P1,
ITM2A, JAZF1, JRK, KCNAB1, KCNB1, KDR, KIF5C, KLB, KLHL4, KLHL6, KLRD1, LHFPL5, LPAR6, LRFN5, LRRK1, MAB21L3, MBOAT1, MME, MTND1P19, MTRNR2L6, MYORG, MYSM1, NEB, NIPBL, NLRP7,
NODAL, NTNG1, NTS, NUS1, OR2A9P, OR51B6, OR51Q1, OR5H8, PAICSP7, PAX8, PCDHA13, PCDHAC2, PCDHB5, PCDHGA10, PCDHGB4, PCSK5, PCSK9, PDK1, PDLIM1, PDPN, PDZD2, PHACTR2, PIWIL2, PLBD1, PLP1,
PRAC1, PTCH1, PTCHD1, PURA, PUS7L, RBMS3, RESF1, RGPD1, RGPD2, RIGI, RP11-240B13.2, RP11-354K4.1, RP11-390F10.3, RP11-646I6.3, RP11-701H24.9, RP3-449O17.1, RP5-1047A19.6, RPL3P4, RPL5P17, RTP1, RUNX1T1, RYR2, S100A10, SATB2, SBSPON,
SCGB3A2, SCN9A, SEMA3A, SEMA3C, SERINC5, SERTAD4, SESTD1, SGK3, SLC16A10, SLC1A3, SLC22A3, SLC39A8, SLC6A6, SLCO4C1, SLITRK6, SMARCA2, SMG7, SORT1, SPINK5, SPOCK3, STARD8, SYT1, SYT3, TAC4, TEK,
TERF1, TFPI2, TMEM131L, TMEM200B, TMPRSS11E, TNMD, TPTEP1, TRHDE, TRIML2, TTC34, TTC39C, TTN, UGT1A1, USO1, USP53, VCAN, VN1R85P, VN1R87P, VNN3P, XAF1, XIRP2, ZFHX3, ZNF137P, ZNF208, ZNF252P,
ZNF257, ZNF280D, ZNF37A, ZNF430, ZNF492, ZNF525, ZNF558, ZNF578, ZNF605, ZNF611, ZNF626, ZNF66, ZNF675, ZNF676, ZNF681, ZNF701, ZNF721, ZNF728, ZNF729, ZNF849P, ZNF860, ZNF90, ZNF98, ZNF99, ZYG11A

Gene set: Transcription-Dependent Self-Renewal Factor U2Af1 GSE119700 1
Study: GSE119700
